Organism: Homo sapiens
Source: Enrichr library LINCS L1000 Chem Pert
Set type: genes differentially expressed after treatment with a drug or compound
Resource: https://clue.io/

Up-regulated or higher (52):
- CTSE (cathepsin E)
- PLEKHH3 (pleckstrin homology, MyTH4 and FERM domain containing H3)
- COX7C (cytochrome c oxidase subunit 7C)
- RPA1 (replication protein A1)
- IPO9 (importin 9)
- RAB11FIP2 (RAB11 family interacting protein 2)
- NR4A3 (nuclear receptor subfamily 4 group A member 3)
- PPP1R7 (protein phosphatase 1 regulatory subunit 7)
- GNAT1 (G protein subunit alpha transducin 1)
- SGF29 (SAGA complex associated factor 29)
- TAOK2 (TAO kinase 2)
- CA6 (carbonic anhydrase 6)
- FAIM (Fas apoptotic inhibitory molecule)
- ABCA4 (ATP binding cassette subfamily A member 4)
- CPN2 (carboxypeptidase N subunit 2)
- CXCR3 (C-X-C motif chemokine receptor 3)
- FTSJ1 (FtsJ RNA 2'-O-methyltransferase 1)
- CREB3L1 (cAMP responsive element binding protein 3 like 1)
- KCNK15 (potassium two pore domain channel subfamily K member 15)
- PDE4DIP (phosphodiesterase 4D interacting protein)
- IL22RA1 (interleukin 22 receptor subunit alpha 1)
- MAP1LC3B (microtubule associated protein 1 light chain 3 beta)
- DOCK6 (dedicator of cytokinesis 6)
- CCNH (cyclin H)
- EID1 (EP300 interacting inhibitor of differentiation 1)
- PIGF (phosphatidylinositol glycan anchor biosynthesis class F)
- SOX11 (SRY-box transcription factor 11)
- KRT12 (keratin 12)
- BMP15 (bone morphogenetic protein 15)
- COCH (cochlin)
- LDLRAP1 (low density lipoprotein receptor adaptor protein 1)
- XK (X-linked Kx blood group antigen, Kell and VPS13A binding protein)
- LDAH (lipid droplet associated hydrolase)
- ITCH (itchy E3 ubiquitin protein ligase)
- ARSD (arylsulfatase D)
- TAPBPL (TAP binding protein like)
- BMAL1 (basic helix-loop-helix ARNT like 1)
- CORO1A (coronin 1A)
- ITFG2 (integrin alpha FG-GAP repeat containing 2)
- ARID1A (AT-rich interaction domain 1A)
- AASS (aminoadipate-semialdehyde synthase)
- CPA2 (carboxypeptidase A2)
- CGREF1 (cell growth regulator with EF-hand domain 1)
- BZW1 (basic leucine zipper and W2 domains 1)
- BSPRY (B-box and SPRY domain containing)
- HSPG2 (heparan sulfate proteoglycan 2)
- ADA (adenosine deaminase)
- GINS3 (GINS complex subunit 3)
- CCHCR1 (coiled-coil alpha-helical rod protein 1)
- EHMT1 (euchromatic histone lysine methyltransferase 1)
- TMCO1 (transmembrane and coiled-coil domains 1)
- BUB1 (BUB1 mitotic checkpoint serine/threonine kinase)

Down-regulated or lower (25):
GRK6, CUL9, DNAJC15, ATXN7L1, CDKN1A, PPP2R5D, ARID5B, LILRA6, SLC27A3, PNLIPRP2, BAIAP2, ACTL7A, HCG4, CDT1, GP2, GTF2E2, DNAJC9, ZNF783, QTGAL, LOX, ARRB2, REX1BD, CYP2A7, HTR5A, ITPR2

Set: CPC019 HA1E 6H-BRD-K57309821-10.0
